# Striatum Protein Module pM22 (Darkgreen) PMID26900923

Organism: Homo sapiens
Source: Enrichr library HDSigDB Human 2021
Set type: gene signatures collected for Huntington's disease research
Resource: https://www.hdinhd.org/

Genes (68):
- ATP5F1A (ATP synthase F1 subunit alpha)
- ATP5F1E (ATP synthase F1 subunit epsilon)
- ATP5F1EP2 (ATP synthase F1 subunit epsilon pseudogene 2)
- ATP5IF1 (ATP synthase inhibitory factor subunit 1)
- ATP6V1A (ATPase H+ transporting V1 subunit A)
- ATP6V1B2 (ATPase H+ transporting V1 subunit B2)
- BSDC1 (BSD domain containing 1)
- CAMK2A (calcium/calmodulin dependent protein kinase II alpha)
- CCT7 (chaperonin containing TCP1 subunit 7)
- CHMP2A (charged multivesicular body protein 2A)
- CMC1 (C-X9-C motif containing 1)
- CNKSR2 (connector enhancer of kinase suppressor of Ras 2)
- CNRIP1 (cannabinoid receptor interacting protein 1)
- COX6B1 (cytochrome c oxidase subunit 6B1)
- CWC27 (CWC27 spliceosome associated cyclophilin)
- ESD (esterase D)
- FARS2 (phenylalanyl-tRNA synthetase 2, mitochondrial)
- GNB1 (G protein subunit beta 1)
- GNS (glucosamine (N-acetyl)-6-sulfatase)
- GOT1 (glutamic-oxaloacetic transaminase 1)
- HECA (HECA ribonucleoprotein granule regulator)
- HIGD2A (HIG1 hypoxia inducible domain family member 2A)
- HIGD2B (HIG1 hypoxia inducible domain family member 2B)
- HNRNPDL (heterogeneous nuclear ribonucleoprotein D like)
- HSP90AB1 (heat shock protein 90 alpha family class B member 1)
- HSP90AB3P (heat shock protein 90 alpha family class B member 3, pseudogene)
- HSPE1 (heat shock protein family E (Hsp10) member 1)
- IGBP1 (immunoglobulin binding protein 1)
- IGBP1C (IGBP1 family member C)
- IGHG1 (immunoglobulin heavy constant gamma 1 (G1m marker))
- IGHG2 (immunoglobulin heavy constant gamma 2 (G2m marker))
- IGHG3 (immunoglobulin heavy constant gamma 3 (G3m marker))
- IGHG4 (immunoglobulin heavy constant gamma 4 (G4m marker))
- LARP4B (La ribonucleoprotein 4B)
- LRSAM1 (leucine rich repeat and sterile alpha motif containing 1)
- MAP2 (microtubule associated protein 2)
- MED25 (mediator complex subunit 25)
- NCAN (neurocan)
- NDUFA5 (NADH:ubiquinone oxidoreductase subunit A5)
- NRAS (NRAS proto-oncogene, GTPase)
- PAIP2B (poly(A) binding protein interacting protein 2B)
- PF4 (platelet factor 4)
- PF4V1 (platelet factor 4 variant 1)
- PGK1 (phosphoglycerate kinase 1)
- PRDX2 (peroxiredoxin 2)
- PSIP1 (PC4 and SRSF1 interacting protein 1)
- PURB (purine rich element binding protein B)
- RAB3D (RAB3D, member RAS oncogene family)
- RAMAC (RNA guanine-7 methyltransferase activating subunit)
- RAMACL (RNA guanine-7 methyltransferase activating subunit like)
- RCSD1 (RCSD domain containing 1)
- SLC25A4 (solute carrier family 25 member 4)
- SLC25A5 (solute carrier family 25 member 5)
- SPAG7 (sperm associated antigen 7)
- TBC1D12 (TBC1 domain family member 12)
- TPPP (tubulin polymerization promoting protein)
- TUBA4A (tubulin alpha 4a)
- TUBB (tubulin beta class I)
- TUBB2A (tubulin beta 2A class IIa)
- TUBB2B (tubulin beta 2B class IIb)
- TUBB3 (tubulin beta 3 class III)
- TUBB4A (tubulin beta 4A class IVa)
- TXNDC15 (thioredoxin domain containing 15)
- UQCRH (ubiquinol-cytochrome c reductase hinge protein)
- UQCRHL (ubiquinol-cytochrome c reductase hinge protein like)
- UTP18 (UTP18 small subunit processome component)
- VPS9D1 (VPS9 domain containing 1)
- YWHAB (tyrosine 3-monooxygenase/tryptophan 5-monooxygenase activation protein beta)

Study: PMID:26900923
